Organism: Homo sapiens
Source: Harmonizome dataset CMAP Signatures of Differentially Expressed Genes for Small Molecules
Set type: small molecule perturbation
Association: gene-small molecule associations by differential expression of gene following small molecule perturbation
Measurement: gene expression by microarray

Increased expression (98):
- AFF3 (ALF transcription elongation factor 3)
- AKT2 (AKT serine/threonine kinase 2)
- ALOX15 (arachidonate 15-lipoxygenase)
- ARAP1 (ArfGAP with RhoGAP domain, ankyrin repeat and PH domain 1)
- BBS9 (Bardet-Biedl syndrome 9)
- CA4 (carbonic anhydrase 4)
- CAVIN1 (caveolae associated protein 1)
- CDK14 (cyclin dependent kinase 14)
- CFLAR (CASP8 and FADD like apoptosis regulator)
- CHKB (choline kinase beta)
- CLCN4 (Cl-/H+ antiporter 4)
- COL6A1 (collagen type VI alpha 1 chain)
- CRLF2 (cytokine receptor like factor 2)
- DDX60 (DExD/H-box helicase 60)
- DNAJB12 (DnaJ heat shock protein family (Hsp40) member B12)
- DTNA (dystrobrevin alpha)
- DYNC1LI2 (dynein cytoplasmic 1 light intermediate chain 2)
- EHBP1L1 (EH domain binding protein 1 like 1)
- EMID1 (EMI domain containing 1)
- FGF18 (fibroblast growth factor 18)
- FGF3 (fibroblast growth factor 3)
- FKBP1B (FKBP prolyl isomerase 1B)
- FOXI1 (forkhead box I1)
- GNPTAB (N-acetylglucosamine-1-phosphate transferase subunits alpha and beta)
- GUSBP3 (GUSB pseudogene 3)
- H1-6 (H1.6 linker histone, cluster member)
- HLF (HLF transcription factor, PAR bZIP family member)
- HTR1E (5-hydroxytryptamine receptor 1E)
- IFI27 (interferon alpha inducible protein 27)
- IFI6 (interferon alpha inducible protein 6)
- IFIT1 (interferon induced protein with tetratricopeptide repeats 1)
- IFITM1 (interferon induced transmembrane protein 1)
- IFNA14 (interferon alpha 14)
- IL6R (interleukin 6 receptor)
- IRF9 (interferon regulatory factor 9)
- ISG15 (ISG15 ubiquitin like modifier)
- ITGB4 (integrin subunit beta 4)
- JAK2 (Janus kinase 2)
- LRRFIP1 (LRR binding FLII interacting protein 1)
- LTB (lymphotoxin beta)
- MAST4 (microtubule associated serine/threonine kinase family member 4)
- MBNL3 (muscleblind like splicing regulator 3)
- MTSS2 (MTSS I-BAR domain containing 2)
- NDUFAF5 (NADH:ubiquinone oxidoreductase complex assembly factor 5)
- NF1 (neurofibromin 1)
- NFATC3 (nuclear factor of activated T cells 3)
- NOL12 (nucleolar protein 12)
- NPY (neuropeptide Y)
- OAS2 (2'-5'-oligoadenylate synthetase 2)
- OAS3 (2'-5'-oligoadenylate synthetase 3)
- PAIP2B (poly(A) binding protein interacting protein 2B)
- PDLIM5 (PDZ and LIM domain 5)
- PGAP1 (post-GPI attachment to proteins inositol deacylase 1)
- PLEC (plectin)
- PLIN2 (perilipin 2)
- PLXND1 (plexin D1)
- PML (PML nuclear body scaffold)
- PPP2R3B (protein phosphatase 2 regulatory subunit B''beta)
- PRPH2 (peripherin 2)
- RAD51 (RAD51 recombinase)
- RASAL2 (RAS protein activator like 2)
- RER1 (retention in endoplasmic reticulum sorting receptor 1)
- RIMS2 (regulating synaptic membrane exocytosis 2)
- RND2 (Rho family GTPase 2)
- RPS4Y1 (ribosomal protein S4 Y-linked 1)
- RPS6KA5 (ribosomal protein S6 kinase A5)
- SAYSD1 (SAYSVFN motif domain containing 1)
- SCGB2A2 (secretoglobin family 2A member 2)
- SHFL (shiftless antiviral inhibitor of ribosomal frameshifting)
- SIRT5 (sirtuin 5)
- SLC12A4 (solute carrier family 12 member 4)
- SLC25A23 (solute carrier family 25 member 23)
- SLC48A1 (solute carrier family 48 member 1)
- SLCO1A2 (solute carrier organic anion transporter family member 1A2)
- SOX9 (SRY-box transcription factor 9)
- SPTBN1 (spectrin beta, non-erythrocytic 1)
- SSPN (sarcospan)
- STAT5B (signal transducer and activator of transcription 5B)
- SURF1 (SURF1 cytochrome c oxidase assembly factor)
- TAOK2 (TAO kinase 2)
- TDRKH (tudor and KH domain containing)
- TLR2 (toll like receptor 2)
- TNK2 (tyrosine kinase non receptor 2)
- TOP3B (DNA topoisomerase III beta)
- TP53I11 (tumor protein p53 inducible protein 11)
- TPM3 (tropomyosin 3)
- TPSG1 (tryptase gamma 1)
- TSC22D2 (TSC22 domain family member 2)
- VLDLR (very low density lipoprotein receptor)
- VWA5A (von Willebrand factor A domain containing 5A)
- WDR62 (WD repeat domain 62)
- WDTC1 (WD and tetratricopeptide repeats 1)
- ZFP36L2 (ZFP36 like 2 zinc finger CCCH-type)
- ZNF350 (zinc finger protein 350)
- ZNF571 (zinc finger protein 571)
- ZNF767P (zinc finger family member 767, pseudogene)
- ZNF862 (zinc finger protein 862)
- ZXDB (zinc finger X-linked duplicated B)

Decreased expression (100):
A4GALT, ACSF2, ALDOC, ANKZF1, ARHGDIG, AUH, AUTS2, BMP4, BPGM, BPHL, CBR4, CCDC121, CCDC134, CCDC25, CDK3, CES3, CGA, CORO7, CRABP1, CRY2, CYP2B7P, DAGLA, DMTF1, DYRK3, DYRK4,
ECH1, ELAVL3, ELMO3, EMSY, ENTREP1, FBXL2, FBXO22, FRS2, GATA4, GDAP1, GLB1L2, GLRX, GNA13, GNL1, GNL3LP1, H2AC14, H4C4, HDAC7, HGSNAT, HLA-DMA, IDI2-AS1, INPP5E, KCNMB4, KDM5C, KIF13B,
LIN7B, LOC730101, LRCH1, LYPLA2P1, LYRM9, LZTS3, MAN2C1, MFAP2, MTERF4, MUM1, NME5, ONECUT2, ORAI3, PCDH12, PDE12, PHC1, PICK1, PIGL, PLXNA3, PRF1, PRICKLE3, RFXAP, RGS2, RNPEPL1, SCAI,
SDC3, SIGLEC15, SLC12A9, SLC8B1, SLIT2, SMR3A, SNAPC2, SPSB1, SPTLC3, STMN3, SYT17, TAF15, TCHH, TDP1, TPST1, TRAF2, TRIM5, TRPV6, TUBA3C, USB1, WDR91, ZFHX3, ZNF480, ZNF675, ZNF747

Gene set: carbinoxamine-6786
